CPC016 ASC 24H-n-benzylnaltrindole hydrochloride-10.0
Homo sapiens, Enrichr library LINCS L1000 Chem Pert

Set type: genes differentially expressed after treatment with a drug or compound
Resource: https://clue.io/

Up-regulated or higher (31):
- ABHD2 (abhydrolase domain containing 2, acylglycerol lipase)
- ABHD5 (abhydrolase domain containing 5, lysophosphatidic acid acyltransferase)
- AFF1 (ALF transcription elongation factor 1)
- ASB4 (ankyrin repeat and SOCS box containing 4)
- ASGR1 (asialoglycoprotein receptor 1)
- ATXN7L1 (ataxin 7 like 1)
- BLNK (B cell linker)
- BLOC1S1 (biogenesis of lysosomal organelles complex 1 subunit 1)
- BNIP3L (BCL2 interacting protein 3 like)
- BRAP (BRCA1 associated protein)
- CACNA1D (calcium voltage-gated channel subunit alpha1 D)
- CALM1 (calmodulin 1)
- CCHCR1 (coiled-coil alpha-helical rod protein 1)
- CCN2 (cellular communication network factor 2)
- CCNE2 (cyclin E2)
- CD33 (CD33 molecule)
- CDHR1 (cadherin related family member 1)
- CEP135 (centrosomal protein 135)
- CLDN7 (claudin 7)
- DCTD (dCMP deaminase)
- ERLIN1 (ER lipid raft associated 1)
- FSHB (follicle stimulating hormone subunit beta)
- GRM4 (glutamate metabotropic receptor 4)
- GUF1 (GTP binding elongation factor GUF1)
- GYS1 (glycogen synthase 1)
- HESX1 (HESX homeobox 1)
- KIAA0753 (KIAA0753)
- NFX1 (nuclear transcription factor, X-box binding 1)
- RASGRF1 (Ras protein specific guanine nucleotide releasing factor 1)
- RRN3 (RNA polymerase I transcription factor RRN3)
- TNFRSF25 (TNF receptor superfamily member 25)

Down-regulated or lower (46):
ADCY9 ATP5F1D ATP6V0E1 BAD BMP3 C2CD2 CHD7 CHD8 COA1 COIL COL10A1 COPZ1 CXXC1 DCTD DENND2D DUSP26 HMX1 HTR5A IKBKE KRIT1 MYCBP2 NENF NEU2 NQO2 NRF1
NRSN2 NRTN PPP1R14B PPP2R5A PREPL PRPF18 PSORS1C2 PTPRF RBKS RELB RFX5 TAF4 TCF12 TIMM17B XPNPEP1 ZNF783 ZNF79 ZNHIT2 ZNHIT3 ZNHIT6 ZSCAN12
